Organism: Homo sapiens
Source: Enrichr library LINCS L1000 Chem Pert Consensus Sigs
Set type: genes differentially expressed after treatment with a drug or compound
Resource: https://maayanlab.cloud/sigcom-lincs/#/Download

Up-regulated or higher (243):
ABCC4, ABLIM1, ACKR3, ACP2, ACSM3, ACTB, ADCY1, ADGRG6, ADM, ADO, AIDA, AKR1C1, AKR1C2, ANAPC13, ANGPTL4, AQP3, ATP8B1, ATXN10, BCAM, BCAT2, BEX3, BLNK, BSCL2, CADM1, CAMK2N1,
CARD10, CASP2, CCDC86, CCL22, CCNF, CCNG2, CD164, CD46, CD58, CD9, CDCP1, CGA, CHN1, CITED2, CLIC2, CLTC, COL15A1, COL4A5, COL9A2, CREB1, CSAD, CST1, CST4, CXCL14, CYP26A1,
DGKA, DHX32, DIP2A, DLG1, DNAJC12, DNAJC7, EEF1E1, EGLN3, EIF5A, EML2, ENPEP, EPS15, ERLIN2, ERMP1, F2RL1, FAM13A, FBN2, FBXL12, FBXW12, FGD6, FGFR3, FLRT3, FOXN3, FZD2, FZD5,
GANAB, GDF15, GNAS, GOLGA8H, GRAMD4, GSDME, GSTT1, GTF2H4, GULP1, GYPC, HAUS2, HBB, HDDC2, HLA-B, HLA-C, HMG20B, HOMER3, HOXB2, HOXB5, HOXB6, HOXB7, HOXC10, HOXC6, IARS2, ID1,
IDO1, IFI6, IFNAR1, IGF2BP3, IGSF3, IMPA2, ISOC1, ISOC2, ITFG1, ITPRID2, KAT2B, KCNS3, L1CAM, LAMP3, LCP1, LPAR1, LPAR6, LRP2, LYPD3, MAF, MAGEA3, MAGEA6, MAN1A2, MAN1C1, MAOA,
MAP7, MCOLN1, MECOM, MGLL, MLLT3, MME, MOCOS, MOSPD1, MPZL2, MTCL1, MTX2, NCKAP1L, NETO2, NFE2L3, NMD3, NOTCH2NLA, NOX4, NPIPB3, NPTX1, NQO2, NREP, NRIP1, NUP210, NUP43, NVL,
OLFML2A, OSBPL10, P3H2, PCMTD2, PDGFD, PERP, PHACTR2, PHLDA1, PIK3CA, PLAU, PLBD1, PLK2, POLR1B, PPP2R3A, PRKAR2B, PRKD3, PRPF4, PRR11, PTGS1, PTHLH, PVALB, QPCT, QSOX1, RAB22A, RAD23B,
RC3H2, RFTN1, RGS5, RHOBTB1, RIPK4, RNASET2, RND3, RNF128, RNF146, RRBP1, RTN2, S100A10, SCD5, SEMA4C, SGK1, SHROOM2, SHTN1, SLC37A4, SLC3A1, SLC6A8, SLC7A8, SOD2, SOHLH2, SPINK2, SPINT2,
SPRR3, STC1, TAOK1, TBL1XR1, TDRD12, TFPI, TFPI2, TGFA, TGIF1, THBD, TMEM158, TMEM230, TMEM260, TMX1, TNFRSF11B, TNKS2, TRANK1, TRIM45, TRMT2B, TSPAN1, TUBB, TXNDC9, UCHL1, UXS1, VANGL1,
VLDLR, WFDC1, WSB1, XRCC2, ZBTB20, ZIC1, ZNF160, ZNF264, ZNF43, ZNF44, ZNF544, ZNF586, ZNF611, ZNF652, ZNF665, ZNF721, ZNF91, ZSCAN18

Down-regulated or lower (246):
ABAT ACOT9 ACOX1 ACOX2 ACTA1 ACTN1 ADAM12 AEBP1 AGTR1 AKAP13 ALOX5 ALOX5AP AOC3 APOC1 APOD AQP4 AQP9 ARC AREG ARG1 ARMCX3 ARPP19 ATP1A2 ATP5PD AXL
AZGP1 AZU1 BBOX1 BCHE BCL2A1 BEX1 BOP1 BTG3 C1GALT1 C1QA C1QB CA3 CAPN2 CAPN3 CAV1 CAVIN1 CCL4 CCN2 CD14 CD163 CD69 CDC42EP4 CDH2 CDO1 CEACAM6
CEACAM8 CFAP20 CFD CHI3L1 CHPT1 CHRDL1 CKM CLIC5 CMC2 CNN1 CNN3 CNPY3 COG2 COL6A2 COMP COQ8A COX4I1 COX7A1 CP CRISPLD2 CRK CRY1 CRYAB CSRP3 CSTA
CTSG CXCL13 CXCL3 CXCL8 CYBB CYC1 CYCS CYP4F3 CYP51A1 CYTIP DDX10 DDX3Y DIO2 DKK1 DNAJB4 DPYSL4 DUSP2 E2F2 EGR3 EGR4 EIF1AY EIF4A3 EIF5 ELANE ELOVL5
EMILIN1 ENC1 EREG ETNK1 FADS1 FAM107A FBXO11 FCER1G FCGBP FCGR3B FDPS FERMT2 FGG FHL1 FLG FOSL2 GAB2 GABRP GFAP GGCT GJA1 GNE GYG1 HAS2 HBEGF
HLA-DMB HLA-DQB1 HOMER1 ID4 IDI1 IFI44L IFRD1 IRS2 ITGAM ITGB2 JMJD6 KLF10 KLF2 KRT7 KRT81 LCN2 LILRA2 LTF MAP1B MLPH MMP7 MMP9 MNDA MNS1 MRPS7
MSX1 MTDH MUC16 MUC5B MX1 MXRA7 MYBPC1 MYH2 MYL2 MYLK NDEL1 NFATC3 NR4A3 NTRK2 NUP85 OLFML3 ORM1 OXTR PADI2 PALLD PCDH9 PCP4 PDE4B PDLIM3 PECR
PENK PER1 PFKFB3 PGK1 PIP PLAUR PLP1 PPP1R16B PRKCA PRKCB PRPSAP1 PSPH PTGDS PTN PTPRN2 PTX3 PUF60 PYGM RAB4A RARRES1 RBM10 RCAN1 RGS2 RGS4 S100A6
S100A8 S100A9 S100P SCARA3 SCGB2A2 SCRG1 SCRIB SERPINA1 SERPINB1 SERPINB9 SERPINF1 SERPINH1 SH2B3 SH3BGR SIK1 SKA1 SLC1A1 SLC1A3 SLC26A3 SLC2A5 SLC39A4 SLPI SNAP25 SORBS1 SOX9
SPOCK2 SPRY2 SRC SRGN STK10 SYNM TCEAL2 TCTA TGFB1I1 TGM2 TNNC1 TPM2 TPM3 TSPAN13 TXNL4A TYROBP USP36 VAMP5 VPREB3 VPS28 WDR7

Gene set: SB-258585
